Organism: Homo sapiens
Source: Harmonizome dataset Tahoe Therapeutics Tahoe 100M Perturbation Atlas
Set type: drug perturbation
Association: gene-drug perturbation associations by differential expression of gene following drug perturbation
Measurement: gene expression by RNA-seq

Increased expression (100):
AHNAK, ACTG1, INTS6, NEDD4L, MYH9, PLOD2, EXT1, SLIT2, TLE4, ZSWIM6, POTEF, HSP90AB1, SDC4, PICALM, ABTB2, ENO1, GBE1, NAV2, PABPC1, ASPH, ZNF841, ERBIN, PDLIM5, ABL2, TPM3,
PALM2AKAP2, HSP90AA1, PPP1R15A, LDHA, MYL6, PCBP2, LPP, HIVEP2, DST, BZW1, SET, HNRNPA1, STC2, DCBLD2, CANX, TIPARP, NPM1, HERC4, RALY, SMAD3, FNIP1, KRT8, DNAJC5, ASAP1, VCL,
UBAP2, SQSTM1, HLA-C, HNRNPA2B1, CLIC4, EIF3A, RUNX1, KLF12, DOCK5, RND3, TUFT1, IMMP2L, ATXN1, COL7A1, LOC102724023, SEPTIN9, JARID2, RAB7A, DYNC1H1, CTNNA1, SEMA3C, ZNF432, MT2A, GNB1, KPNA4,
N4BP2L2, GLS2, BRIP1, TRIO, EIF4G2, AKT3, LHFPL2, SAMD4A, ADAM32, SFPQ, SIPA1L1, SMYD3, ANKRD11, ATAD2, BASP1, IQGAP1, RPS3, IGF1R, NDUFAF6, CALD1, BCAR3, HNRNPC, SMC4, LIMA1, SDK1

Decreased expression (100):
FN1, FTL, NDRG1, ABI3BP, IGFBP3, HLA-B, GAPDH, TMSB10, PLCB4, DLG1, PDIA3, TXNRD1, OSMR, MARCKS, NAMPT, VIM, NALF1, CCBE1, POSTN, ARF4, ARFGEF2, PPME1, F3, S100A10, CCDC80,
ERO1A, PFN1, AFAP1, PKM, SULF1, TOP2A, RHOBTB3, CALM2, TUBB, CCND1, H1-4, PTMA, RBMS3, TPX2, YWHAB, ZMYND8, CSE1L, HEG1, ASPM, IFI6, LMAN1, MKI67, SCAF11, TPM1, GLIS3,
SAMD12, NOP58, GOLT1B, ZEB2, PGK1, HSPA5, RRBP1, PPDPF, HIF1A, ADAMTS6, CTSD, SEC61A1, COPB1, TPI1, TFG, IFITM3, MAP3K2, GOLGA4, CALM1, SCFD2, MAP4K5, ANKRD28, CAPZA1, IKBIP, BPNT2,
TM9SF2, RPS6KC1, NUCKS1, LUC7L3, TAGLN2, THOC2, TRIM56, ATP5F1B, TMEM41B, WSB1, NPEPPS, EIF2A, TAX1BP1, SEMA5A, SBF2, KHDRBS1, DPM1, SH3BGRL3, PNISR, NOL7, MDK, SMAD5, ACBD3, NFKBIZ, TNPO1

Gene list: Tubulin inhibitor 6_J82
Tubulin inhibitor 6 perturbation in J82 cell line (Tahoe Therapeutics)
